Gene set: CPC015 A549 24H-penfluridol-10.0
Species: Homo sapiens
Database: Enrichr library LINCS L1000 Chem Pert
Set type: genes differentially expressed after treatment with a drug or compound
Resource: https://clue.io/

Up-regulated or higher (66):
- ACTL7A (actin like 7A)
- ADAMTS8 (ADAM metallopeptidase with thrombospondin type 1 motif 8)
- ANP32E (acidic nuclear phosphoprotein 32 family member E)
- APBA1 (amyloid beta precursor protein binding family A member 1)
- ARHGAP28 (Rho GTPase activating protein 28)
- ARIH1 (ariadne RBR E3 ubiquitin protein ligase 1)
- ATP6V0E1 (ATPase H+ transporting V0 subunit e1)
- AXIN1 (axin 1)
- BATF (basic leucine zipper ATF-like transcription factor)
- BBIP1 (BBSome interacting protein 1)
- BHLHE40 (basic helix-loop-helix family member e40)
- BMP10 (bone morphogenetic protein 10)
- C1orf35 (chromosome 1 open reading frame 35)
- CA12 (carbonic anhydrase 12)
- CACYBP (calcyclin binding protein)
- CCNB1 (cyclin B1)
- CCR1 (C-C motif chemokine receptor 1)
- CD164 (CD164 molecule)
- CDK2 (cyclin dependent kinase 2)
- CHRDL1 (chordin like 1)
- CIZ1 (CDKN1A interacting zinc finger protein 1)
- CLDN15 (claudin 15)
- CLTA (clathrin light chain A)
- CPN2 (carboxypeptidase N subunit 2)
- CSNK1A1 (casein kinase 1 alpha 1)
- CYP51A1 (cytochrome P450 family 51 subfamily A member 1)
- DIMT1 (DIM1 rRNA methyltransferase and ribosome maturation factor)
- DMWD (DM1 locus, WD repeat containing)
- DNAJC15 (DnaJ heat shock protein family (Hsp40) member C15)
- DNAJC9 (DnaJ heat shock protein family (Hsp40) member C9)
- DSG2 (desmoglein 2)
- DUSP10 (dual specificity phosphatase 10)
- EP400 (E1A binding protein p400)
- EPOR (erythropoietin receptor)
- FAM120A (family with sequence similarity 120 member A)
- GHR (growth hormone receptor)
- GNB5 (G protein subunit beta 5)
- GPR12 (G protein-coupled receptor 12)
- HLF (HLF transcription factor, PAR bZIP family member)
- HLTF (helicase like transcription factor)
- HUS1 (HUS1 checkpoint clamp component)
- IFT122 (intraflagellar transport 122)
- IL13RA1 (interleukin 13 receptor subunit alpha 1)
- INF2 (inverted formin 2)
- ING1 (inhibitor of growth family member 1)
- ITPR2 (inositol 1,4,5-trisphosphate receptor type 2)
- LMO4 (LIM domain only 4)
- LSM14A (LSM14A mRNA processing body assembly factor)
- MGRN1 (mahogunin ring finger 1)
- MSH6 (mutS homolog 6)
- NAXD (NAD(P)HX dehydratase)
- NIPSNAP1 (nipsnap homolog 1)
- NOTCH1 (notch receptor 1)
- PMAIP1 (phorbol-12-myristate-13-acetate-induced protein 1)
- PROS1 (protein S)
- RPS6KA1 (ribosomal protein S6 kinase A1)
- SERPINA6 (serpin family A member 6)
- SLC14A2 (solute carrier family 14 member 2)
- STK10 (serine/threonine kinase 10)
- TMEM161A (transmembrane protein 161A)
- TRIM13 (tripartite motif containing 13)
- ZSCAN32 (zinc finger and SCAN domain containing 32)
- ZWILCH (zwilch kinetochore protein)
- ZWINT (ZW10 interacting kinetochore protein)
- ZXDB (zinc finger X-linked duplicated B)
- ZXDC (ZXD family zinc finger C)

Down-regulated or lower (40):
ADAM3A ADCK2 ADRA1A AFF1 AGL AHCYL2 AK2 ALDH18A1 ASAH1 AURKA B4GALT1 BAZ2A BBS4 BCAT1 CAPN10 CCDC30 CCNC CCP110 CCT8L2 CCZ1 CHD7 CLN5 CLSTN1 CPNE6 EI24
EPHA3 GP2 IL16 IPO9 KIFBP NR4A2 NRIP3 OXCT1 PIN1 PTMA SLC27A3 SMC4 STAT5B TMCO1 ZMIZ1
